Organism: Homo sapiens
Source: Harmonizome dataset NIBR DRUG-seq U2OS MoA Box Gene Expression Profiles
Set type: drug perturbation
Association: gene-drug perturbation associations by differential expression of gene following drug perturbation
Measurement: gene expression by RNA-seq

Increased expression (5):
PYY CD9 FAU TUBA1B RPL23

Decreased expression (4):
MARCKSL1 CAPRIN1 ABCF3 CHMP7

Gene list: BD-90-DK64_0.01uM
Dose=0.01uM, A-366, EHMT1/2 inhibitor targeting EHMT2, EHMT1 (Novartis, 76285486)
Link: https://pubchem.ncbi.nlm.nih.gov/compound/76285486
